Gene set: Lipoic acid_C32
Species: Homo sapiens
Database: Harmonizome dataset Tahoe Therapeutics Tahoe 100M Perturbation Atlas
Description: Lipoic acid perturbation in C32 cell line (Tahoe Therapeutics)
Set type: drug perturbation
Association: gene-drug perturbation associations by differential expression of gene following drug perturbation
Measurement: gene expression by RNA-seq

Increased expression (100):
- HSP90B1 (heat shock protein 90 beta family member 1)
- HSPA5 (heat shock protein family A (Hsp70) member 5)
- FN1 (fibronectin 1)
- PDIA4 (protein disulfide isomerase family A member 4)
- TMEM178B (transmembrane protein 178B)
- IGFBP3 (insulin like growth factor binding protein 3)
- PRELID2 (PRELI domain containing 2)
- MDGA2 (MAM domain containing glycosylphosphatidylinositol anchor 2)
- MDM2 (MDM2 proto-oncogene)
- HIVEP3 (HIVEP zinc finger 3)
- GBE1 (1,4-alpha-glucan branching enzyme 1)
- LEF1 (lymphoid enhancer binding factor 1)
- ABTB2 (ankyrin repeat and BTB domain containing 2)
- TLE4 (TLE family member 4, transcriptional corepressor)
- PPFIA4 (PPFI scaffold protein A4)
- PHC2 (polyhomeotic homolog 2)
- ZSWIM6 (zinc finger SWIM-type containing 6)
- WWTR1 (WW domain containing transcription regulator 1)
- SETBP1 (SET binding protein 1)
- COPA (coat protein complex I subunit alpha)
- COG5 (component of oligomeric golgi complex 5)
- GLS2 (glutaminase 2)
- PPFIBP1 (PPFIB scaffold protein 1)
- NBAS (NBAS subunit of NRZ tethering complex)
- ATXN1 (ataxin 1)
- SEL1L (SEL1L adaptor subunit of SYVN1 ubiquitin ligase)
- CEMIP2 (cell migration inducing hyaluronidase 2)
- PTCHD4 (patched domain containing 4)
- SND1 (staphylococcal nuclease and tudor domain containing 1)
- EXOC4 (exocyst complex component 4)
- UTRN (utrophin)
- USP53 (ubiquitin specific peptidase 53)
- FAM3C (FAM3 metabolism regulating signaling molecule C)
- MBD5 (methyl-CpG binding domain protein 5)
- UBN2 (ubinuclein 2)
- TRIM9 (tripartite motif containing 9)
- ZFAND3 (zinc finger AN1-type containing 3)
- P4HB (prolyl 4-hydroxylase subunit beta)
- FLNB (filamin B)
- UBE2H (ubiquitin conjugating enzyme E2 H)
- UAP1 (UDP-N-acetylglucosamine pyrophosphorylase 1)
- RNASE12 (ribonuclease A family member 12 (inactive))
- HYOU1 (hypoxia up-regulated 1)
- VMP1 (vacuole membrane protein 1)
- SETX (senataxin)
- VPS13B (vacuolar protein sorting 13 homolog B)
- ANK2 (ankyrin 2)
- INTS6 (integrator complex subunit 6)
- EFCAB13 (EF-hand calcium binding domain 13)
- COG6 (component of oligomeric golgi complex 6)
- DNAJC3 (DnaJ heat shock protein family (Hsp40) member C3)
- MACF1 (microtubule actin crosslinking factor 1)
- ZMIZ1 (zinc finger MIZ-type containing 1)
- APLP2 (amyloid beta precursor like protein 2)
- RASSF8 (Ras association domain family member 8)
- TBC1D22A (TBC1 domain family member 22A)
- ASCC3 (activating signal cointegrator 1 complex subunit 3)
- SEC24D (SEC24 homolog D, COPII component)
- DST (dystonin)
- MGAT5 (alpha-1,6-mannosylglycoprotein 6-beta-N-acetylglucosaminyltransferase)
- PTPRM (protein tyrosine phosphatase receptor type M)
- MTERF1 (mitochondrial transcription termination factor 1)
- CALR (calreticulin)
- IFRD1 (interferon related developmental regulator 1)
- SFPQ (splicing factor proline and glutamine rich)
- PTK2 (protein tyrosine kinase 2)
- DCBLD2 (discoidin, CUB and LCCL domain containing 2)
- MAP4K4 (mitogen-activated protein kinase kinase kinase kinase 4)
- AGAP1 (ArfGAP with GTPase domain, ankyrin repeat and PH domain 1)
- HIVEP2 (HIVEP zinc finger 2)
- SPTBN1 (spectrin beta, non-erythrocytic 1)
- CADM1 (cell adhesion molecule 1)
- SEC31A (SEC31 homolog A, COPII component)
- GOLGB1 (golgin B1)
- SLC9A1 (solute carrier family 9 member A1)
- SOX13 (SRY-box transcription factor 13)
- PDLIM5 (PDZ and LIM domain 5)
- RERE (arginine-glutamic acid dipeptide repeats)
- BRIP1 (BRCA1 interacting DNA helicase 1)
- SPTAN1 (spectrin alpha, non-erythrocytic 1)
- ARHGEF2 (Rho/Rac guanine nucleotide exchange factor 2)
- ACTN1 (actinin alpha 1)
- PAX3 (paired box 3)
- SEM1 (SEM1 26S proteasome subunit)
- ZFYVE28 (zinc finger FYVE-type containing 28)
- OSBPL10 (oxysterol binding protein like 10)
- ANO6 (anoctamin 6)
- ASAP1 (ArfGAP with SH3 domain, ankyrin repeat and PH domain 1)
- CTBP2 (C-terminal binding protein 2)
- NRIP1 (nuclear receptor interacting protein 1)
- ACSL3 (acyl-CoA synthetase long chain family member 3)
- TTC3 (tetratricopeptide repeat domain 3)
- LRMDA (leucine rich melanocyte differentiation associated)
- PACSIN2 (protein kinase C and casein kinase substrate in neurons 2)
- KHDRBS3 (KH RNA binding domain containing, signal transduction associated 3)
- SMURF2 (SMAD specific E3 ubiquitin protein ligase 2)
- SLIT2 (slit guidance ligand 2)
- BTBD9 (BTB domain containing 9)
- TRAPPC9 (trafficking protein particle complex subunit 9)
- ATP2A2 (ATPase sarcoplasmic/endoplasmic reticulum Ca2+ transporting 2)

Decreased expression (100):
GAPDH, VIM, VGF, IGFBP5, FRMD4A, DCT, IFI16, ENO1, HLA-B, SCD, S100A6, ERO1A, ACTG1, NUCKS1, CENPF, TMSB10, NAMPT, PGK1, GPC6, HILPDA, MT2A, PTMA, PTTG1IP, CALD1, RUNX1,
WSB1, CD109, HMCN1, TANC2, COL19A1, ARPC2, NAV3, NDRG1, MAGI2, TPI1, VDAC1, SLC25A36, IER3, NPC1, TMEM123, POTEF, HIF1A, RPLP1, WDR45B, GNAS, RPS8, TAGLN2, CD74, LOC102724023, AKAP12,
TPT1, PTPN12, CHSY1, TIMP3, RPL35A, ZMYND8, TOP2A, PLCB1, PKM, BACE2, SCFD2, ARL6IP1, KHDRBS1, ADM, IFITM3, KCNQ5, LAMB1, FMN1, HSP90AA1, TNFRSF19, GDF15, S100A9, DDIT4, EHBP1, RBMS3,
B2M, ZC3HAV1, RPL37A, LOC112694756, IFI6, S100A10, MTPN, RPS12, TAX1BP1, SERPINE2, FAM162A, A2M, CD63, CNOT2, PRKRIP1, RPL11, TMEM158, MARCKS, MMP14, OSMR, PLIN2, RPL34, RPLP0, ICAM1, PITPNC1
